CPC006 HEC108 6H-phorbol-12-myristate-13-acetate (pma)-10.0
Homo sapiens, Enrichr library LINCS L1000 Chem Pert

Set type: genes differentially expressed after treatment with a drug or compound
Resource: https://clue.io/

Up-regulated or higher (85):
- ABCA4 (ATP binding cassette subfamily A member 4)
- ACTG1 (actin gamma 1)
- AKR1B1 (aldo-keto reductase family 1 member B)
- ANKRA2 (ankyrin repeat family A member 2)
- ARHGEF3 (Rho guanine nucleotide exchange factor 3)
- ASIC2 (acid sensing ion channel subunit 2)
- ATP2B1 (ATPase plasma membrane Ca2+ transporting 1)
- ATP2C1 (ATPase secretory pathway Ca2+ transporting 1)
- ATXN2L (ataxin 2 like)
- AURKA (aurora kinase A)
- BTD (biotinidase)
- BZW1 (basic leucine zipper and W2 domains 1)
- CACNA1D (calcium voltage-gated channel subunit alpha1 D)
- CDKN2A (cyclin dependent kinase inhibitor 2A)
- CEP72 (centrosomal protein 72)
- CHMP1B (charged multivesicular body protein 1B)
- CHMP6 (charged multivesicular body protein 6)
- CLN8 (CLN8 transmembrane ER and ERGIC protein)
- CMAS (cytidine monophosphate N-acetylneuraminic acid synthetase)
- COL1A1 (collagen type I alpha 1 chain)
- CROCCP2 (CROCC pseudogene 2)
- CTSS (cathepsin S)
- CTSZ (cathepsin Z)
- DBH (dopamine beta-hydroxylase)
- DHRS7 (dehydrogenase/reductase 7)
- DICER1 (dicer 1, ribonuclease III)
- DKK3 (dickkopf Wnt signaling pathway inhibitor 3)
- DLEC1 (DLEC1 cilia and flagella associated protein)
- DNAI2 (dynein axonemal intermediate chain 2)
- DTNA (dystrobrevin alpha)
- DTNB (dystrobrevin beta)
- EDEM3 (ER degradation enhancing alpha-mannosidase like protein 3)
- EIF4E2 (eukaryotic translation initiation factor 4E family member 2)
- ELOVL5 (ELOVL fatty acid elongase 5)
- EPHA3 (EPH receptor A3)
- ESR1 (estrogen receptor 1)
- FAM149B1 (family with sequence similarity 149 member B1)
- FGF5 (fibroblast growth factor 5)
- FOXA2 (forkhead box A2)
- GJB5 (gap junction protein beta 5)
- GPATCH1 (G-patch domain containing 1)
- GTF2H2B (general transcription factor IIH subunit 2B (pseudogene))
- HAVCR1 (hepatitis A virus cellular receptor 1)
- HEBP1 (heme binding protein 1)
- HLF (HLF transcription factor, PAR bZIP family member)
- HLTF (helicase like transcription factor)
- ICAM1 (intercellular adhesion molecule 1)
- IL4R (interleukin 4 receptor)
- INHBE (inhibin subunit beta E)
- ITCH (itchy E3 ubiquitin protein ligase)
- ITGB3 (integrin subunit beta 3)
- ITGB3BP (integrin subunit beta 3 binding protein)
- JPT2 (Jupiter microtubule associated homolog 2)
- KIF2C (kinesin family member 2C)
- LHCGR (luteinizing hormone/choriogonadotropin receptor)
- MYO10 (myosin X)
- NABP1 (nucleic acid binding protein 1)
- NR0B1 (nuclear receptor subfamily 0 group B member 1)
- NR0B2 (nuclear receptor subfamily 0 group B member 2)
- NR2F6 (nuclear receptor subfamily 2 group F member 6)
- NR3C1 (nuclear receptor subfamily 3 group C member 1)
- NRIP3 (nuclear receptor interacting protein 3)
- NUP62 (nucleoporin 62)
- PLCE1 (phospholipase C epsilon 1)
- PMP22 (peripheral myelin protein 22)
- PMPCA (peptidase, mitochondrial processing subunit alpha)
- PNLIPRP2 (pancreatic lipase related protein 2 (gene/pseudogene))
- PPP6R1 (protein phosphatase 6 regulatory subunit 1)
- PROM1 (prominin 1)
- PRPF18 (pre-mRNA processing factor 18)
- RARB (retinoic acid receptor beta)
- SH3BP5 (SH3 domain binding protein 5)
- SMNDC1 (survival motor neuron domain containing 1)
- SPEN (spen family transcriptional repressor)
- ST3GAL6 (ST3 beta-galactoside alpha-2,3-sialyltransferase 6)
- SYK (spleen associated tyrosine kinase)
- SYNGR3 (synaptogyrin 3)
- TANC2 (tetratricopeptide repeat, ankyrin repeat and coiled-coil containing 2)
- TLCD3A (TLC domain containing 3A)
- UBE2J1 (ubiquitin conjugating enzyme E2 J1)
- UNC93B1 (unc-93B1 regulator of TLR signaling)
- URI1 (URI1 prefoldin like chaperone)
- YJU2 (YJU2 splicing factor homolog)
- ZWILCH (zwilch kinetochore protein)
- ZXDC (ZXD family zinc finger C)

Down-regulated or lower (44):
- ZNF93 (zinc finger protein 93)
- AMBN (ameloblastin)
- ANAPC5 (anaphase promoting complex subunit 5)
- ARTN (artemin)
- ASS1 (argininosuccinate synthase 1)
- ZNF84 (zinc finger protein 84)
- OXA1L (OXA1L mitochondrial inner membrane insertase)
- NR1H2 (nuclear receptor subfamily 1 group H member 2)
- HRH3 (histamine receptor H3)
- ASCC3 (activating signal cointegrator 1 complex subunit 3)
- DDX19A (DEAD-box helicase 19A)
- NT5DC2 (5'-nucleotidase domain containing 2)
- POLR1HASP (POLR1H antisense, pseudogene)
- BEX4 (brain expressed X-linked 4)
- PTPRF (protein tyrosine phosphatase receptor type F)
- TOP2A (DNA topoisomerase II alpha)
- HOXA5 (homeobox A5)
- HTR3A (5-hydroxytryptamine receptor 3A)
- FAM120A (family with sequence similarity 120 member A)
- ACOX1 (acyl-CoA oxidase 1)
- CYP1A2 (cytochrome P450 family 1 subfamily A member 2)
- MAPKBP1 (mitogen-activated protein kinase binding protein 1)
- ZNRF4 (zinc and ring finger 4)
- CAPNS1 (calpain small subunit 1)
- APOOL (apolipoprotein O like)
- BABAM2 (BRISC and BRCA1 A complex member 2)
- DNAJC9 (DnaJ heat shock protein family (Hsp40) member C9)
- GP9 (glycoprotein IX platelet)
- COPB2 (coat protein complex I subunit beta 2)
- KAZALD1 (Kazal type serine peptidase inhibitor domain 1)
- ZPBP (zona pellucida binding protein)
- ZP2 (zona pellucida glycoprotein 2)
- B4GALT3 (beta-1,4-galactosyltransferase 3)
- ZNF839 (zinc finger protein 839)
- ACO2 (aconitase 2)
- CBLL1 (Cbl proto-oncogene like 1)
- ARMH3 (armadillo like helical domain containing 3)
- ZNF821 (zinc finger protein 821)
- ZYX (zyxin)
- ZSCAN12 (zinc finger and SCAN domain containing 12)
- ZZEF1 (zinc finger ZZ-type and EF-hand domain containing 1)
- IL1B (interleukin 1 beta)
- DHRS2 (dehydrogenase/reductase 2)
- DHX38 (DEAH-box helicase 38)
